OSI-027
Homo sapiens, Enrichr library Proteomics Drug Atlas 2023

Set type: proteins whose abundance changes after treatment with a compound
Resource: https://www.nature.com/articles/s41587-022-01539-0

Up-regulated or higher (142):
ACAD10, ACVR1B, ACY1, ADGRF1, ADGRG6, AHNAK2, ALDH6A1, ANKRD2, APOB, APOBEC3G, ATE1, AXL, AZGP1, C1QTNF3, CAV1, CAV2, CBR4, CBX6, CBX7, CCN1, CCN2, CD63, CDT1, CHMP1B, COQ8A,
CPA4, CRBN, CRIM1, CTHRC1, CYP24A1, DAP, DKK1, DUSP4, DUSP6, EFCAB14, EGR1, ELF4, ELK3, ELMO3, ESAM, FBXL20, FHIT, FOSL1, GALT, GAS6, GSTA1, H1-0, H6PD, HAL, HAS3,
HDDC3, HECA, HEXD, HSD17B8, ICAM5, IGF1R, IRS2, ITGB1, ITGB5, ITM2B, ITM2C, JRKL, JUN, KDELR1, KIAA1191, KLHL36, KMT5C, LAMC2, LAPTM4A, LMBRD1, LTBP3, LYRM1, LZTFL1, MAFF, MBLAC2,
MFSD6, MPZL2, MSRB2, MT1E, MT2A, MYADM, MYO3A, NBR1, NDFIP1, NDFIP2, NDRG1, NR1D1, NR4A2, NTSR1, NUCKS1, PAM, PBXIP1, PCMTD2, PDCD4, PIP, PNPLA2, POF1B, PPL, PPTC7, PSAP,
PTPRA, RBL2, RNASE4, RNF13, RNF149, RNF167, RPS6KA5, RTN2, SARDH, SDHAF4, SELENOH, SEMA3C, SERPINE1, SLC17A5, SLC2A3, SLC2A4RG, SLC44A2, SLC6A17, SOCS2, SPATA20, SPRED2, TCEAL4, TM7SF2, TM7SF3, TMEM185B,
TMEM200A, TMEM59, TRIB1, TRIM2, TRIML2, TSPAN3, TSPAN5, TSPAN6, UNG, WNT16, XRCC5, ZBED6, ZBTB12, ZC3H6, ZNF362, ZNF397, ZNF805

Down-regulated or lower (147):
- GREB1 (growth regulating estrogen receptor binding 1)
- LSM10 (LSM10, U7 small nuclear RNA associated)
- CADPS2 (calcium dependent secretion activator 2)
- ACBD6 (acyl-CoA binding domain containing 6)
- TRAF5 (TNF receptor associated factor 5)
- CCND3 (cyclin D3)
- SLC1A4 (solute carrier family 1 member 4)
- SESN2 (sestrin 2)
- STC2 (stanniocalcin 2)
- CDC6 (cell division cycle 6)
- EDRF1 (erythroid differentiation regulatory factor 1)
- FPGS (folylpolyglutamate synthase)
- AXIN2 (axin 2)
- ZRANB1 (zinc finger RANBP2-type containing 1)
- UBE2R2 (ubiquitin conjugating enzyme E2 R2)
- SACK1D (scaffolding CK1 anchoring protein D)
- TPGS1 (tubulin polyglutamylase complex subunit 1)
- HMOX1 (heme oxygenase 1)
- ZMYND19 (zinc finger MYND-type containing 19)
- ZNF277 (zinc finger protein 277)
- PRELID3B (PRELI domain containing 3B)
- CHKA (choline kinase alpha)
- CHSY3 (chondroitin sulfate synthase 3)
- RAD54B (RAD54 homolog B)
- PSAT1 (phosphoserine aminotransferase 1)
- BCL9 (BCL9 transcription coactivator)
- HMGCS1 (3-hydroxy-3-methylglutaryl-CoA synthase 1)
- CCPG1 (cell cycle progression 1)
- UBXN2B (UBX domain protein 2B)
- PPP1R26 (protein phosphatase 1 regulatory subunit 26)
- KDM4A (lysine demethylase 4A)
- CEP72 (centrosomal protein 72)
- EHF (ETS homologous factor)
- FUT1 (fucosyltransferase 1 (H blood group))
- TYMS (thymidylate synthetase)
- CADPS (calcium dependent secretion activator)
- ZCCHC2 (zinc finger CCHC-type containing 2)
- UCK2 (uridine-cytidine kinase 2)
- TMEM242 (transmembrane protein 242)
- SORT1 (sortilin 1)
- ANKRD52 (ankyrin repeat domain 52)
- TENT5A (terminal nucleotidyltransferase 5A)
- TPM2 (tropomyosin 2)
- RAB18 (RAB18, member RAS oncogene family)
- STXBP4 (syntaxin binding protein 4)
- ODC1 (ornithine decarboxylase 1)
- CCNB2 (cyclin B2)
- RAB43 (RAB43, member RAS oncogene family)
- BUB1 (BUB1 mitotic checkpoint serine/threonine kinase)
- UBE2H (ubiquitin conjugating enzyme E2 H)
- PSRC1 (proline and serine rich coiled-coil 1)
- RBIS (ribosomal biogenesis factor)
- DEPDC7 (DEP domain containing 7)
- GPT2 (glutamic--pyruvic transaminase 2)
- RNF6 (ring finger protein 6)
- ERVK3-1 (endogenous retrovirus group K3 member 1)
- PCSK9 (proprotein convertase subtilisin/kexin type 9)
- TOP2A (DNA topoisomerase II alpha)
- ATP6V1F (ATPase H+ transporting V1 subunit F)
- DNAJC15 (DnaJ heat shock protein family (Hsp40) member C15)
- CYTH1 (cytohesin 1)
- SLC7A6 (solute carrier family 7 member 6)
- KBTBD8 (kelch repeat and BTB domain containing 8)
- TIMM17A (translocase of inner mitochondrial membrane 17A)
- MTMR4 (myotubularin related protein 4)
- MID1IP1 (MID1 interacting protein 1)
- CLSPN (claspin)
- CEBPB (CCAAT enhancer binding protein beta)
- GRAMD2B (GRAM domain containing 2B)
- FBXL15 (F-box and leucine rich repeat protein 15)
- AMD1 (adenosylmethionine decarboxylase 1)
- DONSON (DNA replication fork stabilization factor DONSON)
- SPATA2 (spermatogenesis associated 2)
- DLGAP5 (DLG associated protein 5)
- ULBP1 (UL16 binding protein 1)
- LRR1 (leucine rich repeat protein 1)
- MAP7D1 (MAP7 domain containing 1)
- TTK (TTK protein kinase)
- DNAJA1 (DnaJ heat shock protein family (Hsp40) member A1)
- LRRC58 (leucine rich repeat containing 58)
- HMGCR (3-hydroxy-3-methylglutaryl-CoA reductase)
- SYAP1 (synapse associated protein 1)
- IPPK (inositol-pentakisphosphate 2-kinase)
- GABARAPL2 (GABA type A receptor associated protein like 2)
- CENPE (centromere protein E)
- TACC1 (transforming acidic coiled-coil containing protein 1)
- HIF1A (hypoxia inducible factor 1 subunit alpha)
- GMDS (GDP-mannose 4,6-dehydratase)
- UCK1 (uridine-cytidine kinase 1)
- NIBAN1 (niban apoptosis regulator 1)
- CCNB1 (cyclin B1)
- AEN (apoptosis enhancing nuclease)
- AFAP1 (actin filament associated protein 1)
- PLK1 (polo like kinase 1)
- ZUP1 (zinc finger containing ubiquitin peptidase 1)
- TRAFD1 (TRAF-type zinc finger domain containing 1)
- SEMA4B (semaphorin 4B)
- RNF115 (ring finger protein 115)
- MICA (MHC class I polypeptide-related sequence A)
- TGFB1 (transforming growth factor beta 1)
- AP1S2 (adaptor related protein complex 1 subunit sigma 2)
- UBE2W (ubiquitin conjugating enzyme E2 W)
- ASNS (asparagine synthetase (glutamine-hydrolyzing))
- NAGS (N-acetylglutamate synthase)
- AURKA (aurora kinase A)
- GRB10 (growth factor receptor bound protein 10)
- PRELID1 (PRELI domain containing 1)
- TTLL4 (tubulin tyrosine ligase like 4)
- XIRP1 (xin actin binding repeat containing 1)
- RUNDC1 (RUN domain containing 1)
- ZFYVE28 (zinc finger FYVE-type containing 28)
- RMND5B (required for meiotic nuclear division 5 homolog B)
- NES (nestin)
- MKLN1 (muskelin 1)
- NEU1 (neuraminidase 1)
- BUB1B (BUB1 mitotic checkpoint serine/threonine kinase B)
- NUFIP2 (nuclear FMR1 interacting protein 2)
- CDC34 (cell division cycle 34, ubiquitin conjugating enzyme)
- FBXO31 (F-box protein 31)
- ECE1 (endothelin converting enzyme 1)
- SHCBP1 (SHC binding and spindle associated 1)
- CDC123 (cell division cycle 123)
- VDR (vitamin D receptor)
- UBE2S (ubiquitin conjugating enzyme E2 S)
- DNAL4 (dynein axonemal light chain 4)
- GRAMD1A (GRAM domain containing 1A)
- IFRD1 (interferon related developmental regulator 1)
- SLC7A11 (solute carrier family 7 member 11)
- PDP2 (pyruvate dehydrogenase phosphatase catalytic subunit 2)
- KPNA2 (karyopherin subunit alpha 2)
- ANKRD39 (ankyrin repeat domain 39)
- DNAJB5 (DnaJ heat shock protein family (Hsp40) member B5)
- TRIB3 (tribbles pseudokinase 3)
- SLC1A3 (solute carrier family 1 member 3)
- CHAC1 (ChaC glutathione specific gamma-glutamylcyclotransferase 1)
- ABCF2 (ATP binding cassette subfamily F member 2)
- GAS2L3 (growth arrest specific 2 like 3)
- SLC3A2 (solute carrier family 3 member 2)
- CCDC138 (coiled-coil domain containing 138)
- TOR1AIP2 (torsin 1A interacting protein 2)
- DUSP7 (dual specificity phosphatase 7)
- CSDE1 (cold shock domain containing E1)
- EIF1AD (eukaryotic translation initiation factor 1A domain containing)
- LTV1 (LTV1 ribosome biogenesis factor)
- AAGAB (alpha and gamma adaptin binding protein)
- TUBE1 (tubulin epsilon 1)
- CDC20 (cell division cycle 20)
